Organism: Homo sapiens
Source: Enrichr library LINCS L1000 Chem Pert
Set type: genes differentially expressed after treatment with a drug or compound
Resource: https://clue.io/

Up-regulated or higher (11):
- ARHGAP28 (Rho GTPase activating protein 28)
- ARSD (arylsulfatase D)
- CA12 (carbonic anhydrase 12)
- CBFA2T2 (CBFA2/RUNX1 partner transcriptional co-repressor 2)
- CPOX (coproporphyrinogen oxidase)
- DLGAP4 (DLG associated protein 4)
- FBXO9 (F-box protein 9)
- NAXD (NAD(P)HX dehydratase)
- PPIA (peptidylprolyl isomerase A)
- TALDO1 (transaldolase 1)
- TANC2 (tetratricopeptide repeat, ankyrin repeat and coiled-coil containing 2)

Down-regulated or lower (3):
- CCNB1 (cyclin B1)
- CREBBP (CREB binding lysine acetyltransferase)
- ITGB4 (integrin subunit beta 4)

Gene list: CPC015 MCF7 6H-sertraline hydrochloride-10.0
